HEY2 KO MOUSE GSE6526 CREEDSID GENE 1509 DOWN
Mus musculus (genes given as human orthologs), ChEA3 benchmark signatures

Content: genes that go down after a single transcription factor is knocked out, knocked down or overexpressed (GEO study)

Genes (303):
KLF9, CYSTM1, S100A4, VGLL3, TMEM160, MCTS1, FAM234A, ADH5, CISD1, COL4A2, KLF4, NDUFB7, CCNG1, ZMAT3, COL4A5, BEX3, ITPRIPL2, TMEM147, RBP1, BACE2, CDON, PSMA7, BRD2, MUC16, RDH10,
FIS1, PGK1, CYB5A, NUPR1, OSTM1, ZC2HC1A, STX7, PDPN, GLRX5, KANK1, TM4SF1, ADAM9, ANAPC13, PHF10, COX19, TIMP1, CRIP2, IGF1, IFI27, IGFBP7, ODC1, QDPR, GJA1, FOS, COL6A2,
GPM6A, ESD, F11R, THBD, LAMTOR3, PSMA5, NDUFA8, ALDOA, PSMA4, GPX4, BSCL2, TCEAL9, ATP6V1A, ANXA5, S100A10, LAMP2, ATP5PF, ATP6AP2, SMDT1, BICC1, NDUFA1, COX7A2, PPL, SPNS2, SLIRP,
RPL34, BSG, IFRD1, DAP, CCDC80, B4GALT1, OLR1, CRIP1, PNP, NPC2, GM2A, OMD, PTGS1, TMA7, NFE2L2, MAPK13, ALDH1A1, TUFT1, CTSZ, MKNK2, PKM, PPIB, SMPD3, UQCRH, NOP10,
LDHA, TMEM98, TSPAN8, CSTB, PIEZO1, FBLN2, GSTA4, MAT2B, COL5A2, APLP1, H2AZ1, AKR1A1, METTL9, REEP5, NDUFS5, ATP5F1E, RPS27L, CPT1A, PIR, MYRF, TIMP3, STK10, PTTG1, ATP6AP1, CCND1,
HACD4, HSPA1B, CEBPB, SAMSN1, LAPTM4B, RPL36A, ALDH3A1, IL5, GPC4, BCAP31, ESYT2, ARHGEF5, ENDOD1, RSPO1, ANP32B, PGAM1, RBM20, CTSD, COL6A1, HACL2, PLIN2, GABARAPL1, POLR2L, PRG4, PLOD2,
CYBA, TRIM17, SSR3, UPK3B, VBP1, NDUFS8, MSLN, PRDX5, FGF18, MT1A, RNH1, VTI1B, TINAGL1, XPNPEP1, PACSIN2, PSMB4, EZR, DCBLD2, DNAJB9, UGT1A10, PSMD14, UQCR11, NDUFC1, COL3A1, PRDX1,
SAT1, MALAT1, HTRA1, ATP1B1, MT2A, VCP, MRFAP1, PDHA1, SDC4, DBI, SNHG8, GNG10, CTSH, CRTAP, GNG12, CLIC4, MMADHC, GSTM5, GAS6, TEC, MID1IP1, RNF128, LRATD2, GSTA3, ROMO1,
SLC39A8, ANXA3, MMP3, NHERF1, TFCP2L1, P3H4, SCAP, MDH2, LPL, SLC25A5, NDUFB11, MCL1, AHR, COBLL1, GADD45A, S100A6, GTF2B, FXYD3, AKIRIN1, PMAIP1, MORF4L2, TMEM45A, PGD, RNF187, ACAA2,
POLR2G, HSPA1A, RBBP7, S100A16, RHPN2, SARAF, MOXD1, MGST1, SLC66A3, LRRN4, ATP5PB, RPS7, RPLP0, CD200, C3, ME1, NDUFA2, EXOSC9, DYNLT3, RPL17, RPL11, PCOLCE, RPL14, ATP5MK, HPRT1,
FADS1, COX5A, SERPINE1, SLC48A1, RPL36AL, TMEM176B, CFH, NDUFA13, H2BC4, YPEL2, ANXA8, SLC16A1, GSN, GAS5, SELENOM, RBMS1, TDRP, GCLC, AFAP1L2, SPP1, PGRMC1, COX6A1, PTGIS, SLC44A2, MICOS10,
BNC1, RARS1, RAB9A, TMEM176A, GSTP1, PRSS12, COX6B1, PMEPA1, ALDH2, DSTN, GSPT1, INF2, LSM4, DCN, UPK1B, RPS8, GSTM2, ZNHIT6, SERPINB2, KRT19, RBM3, PIGQ, MAP2K1, BGN, AQP1,
LGALS3, LOX, SPARC
